Set: CPC014 NEU 24H-stk397047-10.0
Species: Homo sapiens
Database: Enrichr library LINCS L1000 Chem Pert
Set type: genes differentially expressed after treatment with a drug or compound
Resource: https://clue.io/

Up-regulated or higher (73):
- ABCA1 (ATP binding cassette subfamily A member 1)
- ABCD3 (ATP binding cassette subfamily D member 3)
- ADRA1A (adrenoceptor alpha 1A)
- AKAP8 (A-kinase anchoring protein 8)
- ARHGAP33 (Rho GTPase activating protein 33)
- ARHGAP35 (Rho GTPase activating protein 35)
- ATP2A3 (ATPase sarcoplasmic/endoplasmic reticulum Ca2+ transporting 3)
- ATXN2L (ataxin 2 like)
- CCND2 (cyclin D2)
- CD4 (CD4 molecule)
- CD80 (CD80 molecule)
- CEP85 (centrosomal protein 85)
- CTDP1 (CTD phosphatase 1)
- CYLD (CYLD lysine 63 deubiquitinase)
- DICER1 (dicer 1, ribonuclease III)
- EN1 (engrailed homeobox 1)
- ESR1 (estrogen receptor 1)
- FN1 (fibronectin 1)
- FUT9 (fucosyltransferase 9)
- GLUL (glutamate-ammonia ligase)
- HSP90B1 (heat shock protein 90 beta family member 1)
- HSPA13 (heat shock protein family A (Hsp70) member 13)
- IGFBP1 (insulin like growth factor binding protein 1)
- IKZF1 (IKAROS family zinc finger 1)
- IL22RA1 (interleukin 22 receptor subunit alpha 1)
- INHBE (inhibin subunit beta E)
- ITGA2B (integrin subunit alpha 2b)
- ITGB5 (integrin subunit beta 5)
- ITM2B (integral membrane protein 2B)
- JPT2 (Jupiter microtubule associated homolog 2)
- KCNK7 (potassium two pore domain channel subfamily K member 7)
- KIF18B (kinesin family member 18B)
- KLHL21 (kelch like family member 21)
- LAMA4 (laminin subunit alpha 4)
- LILRB3 (leukocyte immunoglobulin like receptor B3)
- LPCAT4 (lysophosphatidylcholine acyltransferase 4)
- MFSD1 (major facilitator superfamily domain containing 1)
- MOCS2 (molybdenum cofactor synthesis 2)
- MRPL24 (mitochondrial ribosomal protein L24)
- NOX1 (NADPH oxidase 1)
- NPAS1 (neuronal PAS domain protein 1)
- NPAS2 (neuronal PAS domain protein 2)
- NPHS1 (NPHS1 adhesion molecule, nephrin)
- NPHS2 (NPHS2 stomatin family member, podocin)
- NR0B1 (nuclear receptor subfamily 0 group B member 1)
- NRTN (neurturin)
- OLFML2B (olfactomedin like 2B)
- PDE4DIP (phosphodiesterase 4D interacting protein)
- PDK3 (pyruvate dehydrogenase kinase 3)
- PGAP6 (post-GPI attachment to proteins 6)
- PHGDH (phosphoglycerate dehydrogenase)
- PKLR (pyruvate kinase L/R)
- PLSCR2 (phospholipid scramblase 2)
- PLXNB1 (plexin B1)
- PRAMEF11 (PRAME family member 11)
- PRNP (prion protein (Kanno blood group))
- RECK (reversion inducing cysteine rich protein with kazal motifs)
- RFX1 (regulatory factor X1)
- RIMS2 (regulating synaptic membrane exocytosis 2)
- SLC29A1 (solute carrier family 29 member 1 (Augustine blood group))
- SLC30A10 (solute carrier family 30 member 10)
- SMYD3 (SET and MYND domain containing 3)
- SOD2 (superoxide dismutase 2)
- SPINK2 (serine peptidase inhibitor Kazal type 2)
- SRC (SRC proto-oncogene, non-receptor tyrosine kinase)
- SRPK3 (SRSF protein kinase 3)
- TCP10L3 (t-complex 10 like 3 (pseudogene))
- TESK1 (testis associated actin remodelling kinase 1)
- TG (thyroglobulin)
- TNK2 (tyrosine kinase non receptor 2)
- UGT8 (UDP glycosyltransferase 8)
- VIPAS39 (VPS33B interacting protein, apical-basolateral polarity regulator, spe-39 homolog)
- ZNF586 (zinc finger protein 586)

Down-regulated or lower (78):
SRC ACSL1 ELK1 ATG12 NR3C1 EHD1 H4C4 AOX1 TGM1 ADAM28 CYP2A6 ABCC3 GYG2 TEFM NPR2 ACO2 RETREG2 CREBBP COPB2 FGA CCDC40 ABCF2 BLVRB GBX1 EPAS1
IGHA1 EFCAB11 NR3C2 AP3S2 IL1R2 CALR FRZB ARL6IP4 CALM1 TBP CIRBP SUV39H1 DKK3 ITGB4 CD3E DPT EPX HNRNPM GATD3 VPS28 LINC00588 ANK1 BCAT2 CD207 TMCO1
CCDC81 ARPP19 NQO1 CREB1 SKIC2 LINC01558 KHK STAMBP TPD52L2 EIF1AX GNAQ C6orf62 ETHE1 ZNF79 KCNA6 CDC42BPA CALU ABHD6 BEX4 CSNK2A2 GFPT1 BIRC3 CDK1 CFP EPB41L1
PIK3R4 CALB2 PSME2
